# SYK DRUGINHIBITION HUMAN GSE34176 SAMPLE 1931

Organism: Homo sapiens
Source: KEA3, kinase perturbations GEO library
Content: genes that change after a single kinase is perturbed (GEO study)

Genes (336):
LGALS1, ZYX, NDUFAF4, ACAT2, MIR21, DNAJB1, LOC728866, GPR65, SHLD2, LAT2, LCK, TRA2B, LMO2, CNN2, ATP10D, CLCN6, DKC1, SMIM14, APOBEC3F, RGS2, TNFRSF17, TNF, PNOC, ADORA2A, PDLIM1,
SCD, DNAJC15, SEC62, IL27RA, SDF2L1, ATP2A2, MIOS, PAK1IP1, SYPL1, LOC650557, ZNF232, PTEN, RABAC1, DCN, LYL1, RMDN3, MUS81, DNAJC10, LPIN1, CCDC86, GCNT1, PLEK, FCHSD2, TNFAIP8, KPNA3,
LOC645094, MSMO1, RGS13, CREM, HLA-DQA1, SYNGR2, LY96, GMDS, CTSH, TTC13, PLP2, ADSS2, SFN, CD63, H1-3, PALM2AKAP2, GNL2, VAV3, WDR3, FADS2, IRAG2, CD22, SLC7A7, HIRA, DHCR24,
SLC12A2, CALR, UBXN8, PNP, PODXL, PARM1, ZBTB38, HSPA9, ID3, CHSY1, HLA-DQB1, APOBEC3G, PRKD2, IER2, PWP2, RCC1, SLC16A6, CD72, SETX, SLC23A2, ALDOC, NUCB2, SLC61A1, PEA15, UBIAD1,
ITGB2, INPP5F, TRAC, ITGA4, DUSP5, USP36, SPON2, MCM3AP-AS1, ZNHIT6, VAV1, PDIA3, SIT1, WDR43, LMNB1, HHEX, ASCC3, SLC20A1, MEST, SLC9A6, CD79A, XYLT1, IL7, PHTF2, SEMA4A, VCPKMT,
MAP4K1, DUSP2, E2F8, SLC30A1, GTPBP4, VASP, SLC35D1, CBFA2T3, CDC45, FCGR2B, FKBP11, KLF10, PTS, DOK3, LY9, FOXN3, RGS19, SQLE, EGR2, PHACTR1, MS4A1, BAX, PDSS1, EHD4, LRRK1,
ETF1, MAST3, PTAFR, HTR3A, SRF, SASH3, LTBP1, NSG1, BCAR3, HIVEP3, KMO, UCHL5, TOB1, PPRC1, CKAP4, SSBP2, LCP1, LTA, WWC3, CDV3, RALGPS2, SLC2A6, HS2ST1, TMC6, HLA-DOB,
PDIA6, DHCR7, HLA-DPA1, EMP3, CYP39A1, CD48, NELL2, CD180, GPR18, CDC6, BMI1, MSN, MDFIC, PDE9A, PARN, CCDC47, THY1, HSPA5, TLR1, CCL4, DIAPH1, HSD17B12, PUM3, LRP8, ICAM2,
PLEKHF2, RCBTB2, TTC9, SETBP1, HMGCS1, LRRN3, LY86, PCDHGB3, PRKCD, UVRAG, OPN3, ZMIZ1, CDK14, DPYD, SLC17A9, TESK1, FADS1, GATM, KCNK12, TACC1, SH2B2, DCLRE1B, CRIP1, MALT1, PANK3,
ADAP2, CHI3L2, PTRH2, ITGAL, HSP90B1, TFEB, ITGB7, ANXA6, SLC39A8, HSD17B7P2, VPREB3, SAR1B, CA8, PTPN7, PSMB8, CLIC1, STK17B, CYP51A1, C11orf24, C21orf91, NSDHL, ZNF672, BCAT1, TPM4, LPCAT1,
RAB11FIP1, CUX2, AP1S2, RHOBTB2, SLC39A14, ELF4, KIF3B, UNC119B, MANF, BHLHE40, TIMM10B, USP2, DLEU2, IFI30, DDIT4, TUBB2B, INSIG1, AMD1, MARCKSL1, GRPEL1, BCL11A, SLC43A3, RRS1, TAF15, SETMAR,
TMEM223, NCF1, SRPRB, GOLT1B, DDX21, PPP1R14B, MGLL, CTSC, EBP, SAMSN1, RASSF2, CCNE2, PTPN6, ZFP36, GM2A, LOC732402, LIMA1, RRP15, ATP1A1, IDH3A, SLC25A32, MLEC, ZNF395, ACACA, DENND5B,
HMGCR, ARHGAP17, DKFZP564C152, LPXN, AKAP8, MAPK13, RGL2, MCM10, TMEM135, ZNF318, SLAMF1, DLEU2L, CD53, SERPINI1, ZCCHC2, PMM2, MYD88, IDI1, EAF2, LOC729978, CTSZ, NAA15, RCOR1, SPCS3, CORO1C,
FGD2, CD164, PDLIM2, ERP44, CSK, SCO2, MAB21L1, LASP1, SPEN, ARL6IP5, COTL1
